Gene set: Vinblastine (sulfate)_RPMI-7951
Species: Homo sapiens
Database: Harmonizome dataset Tahoe Therapeutics Tahoe 100M Perturbation Atlas
Description: Vinblastine (sulfate) perturbation in RPMI-7951 cell line (Tahoe Therapeutics)
Set type: drug perturbation
Association: gene-drug perturbation associations by differential expression of gene following drug perturbation
Measurement: gene expression by RNA-seq

Increased expression (100):
KMT2E, PKM, SERPINE1, GAPDH, POTEF, ANXA2, ZNF292, NAV2, PTPN14, MSN, NR3C1, TFG, MYO1B, WWTR1, PDE4D, ANKRD28, HUWE1, SAMD4A, NRIP1, PGM3, PDLIM5, CCNL1, SEPTIN2, PPP3R1, IQGAP1,
KLF7, THBS1, GBE1, ITGA5, MSR1, CSNK1G1, ANKRD17, ITGB1, ITGAV, SMAD3, SPAG9, MMAB, IGF2BP3, CENPF, UBR5, CLIC4, NUP58, SEC31A, TRA2A, CTNNA1, GOLGA4, UTRN, RTN4, KYNU, SPARC,
COG5, TTC3, RAB10, ZNF644, HSP90AB1, ZFP36L1, SF3B1, FKBP1A, MBNL1, PEAK1, ZCCHC7, CALU, CORO1C, ELL2, SRRM2, ACTR3, SMC4, DENND4A, USP3, BNIP3L, FBXO32, ATP13A3, SMG1, TRIO, MGAT5,
SEPTIN7, TOP2A, SETD5, SNX14, SVIL, XPO1, ZNF207, ATM, APLP2, KPNA4, UBA6, PHLDA1, KDM5B, ACBD3, VMP1, MLLT10, XRCC5, RBM5, KDM6A, TGM2, CLINT1, RBPJ, CTNND1, HILPDA, DIAPH3

Decreased expression (100):
TFPI2, PSD3, CDH13, MT2A, B2M, HLA-B, VIM, TMSB10, ITPR1, COL6A2, FTL, COL1A1, TGFBI, TPT1, COL5A1, STC1, IL1B, COL7A1, LOXL2, RPL12, CADM1, AGAP1, RPS19, FAM20C, HLA-A,
FRMD4A, AKAP12, RPS6, IFI6, RAI14, SP100, MMP14, SLC24A3, NAV1, HLA-C, RPL37A, TMEM178B, FNIP1, RPL35A, RPS17, MCTP2, RPLP2, IQCJ-SCHIP1, RPLP1, INHBA, POU2F2, TNS3, IFITM3, RPS8, NHS,
EXT1, TIMP1, RPS16, APCDD1L, GRB10, ZMYND8, HNRNPH1, RPL31, OXR1, IFIH1, PARP14, KDM4B, SLIT2, ADAM12, CLMP, PTMA, PCBP3, RIGI, TNNC1, RPL37, RPL34, FOXN3, RFX8, FHAD1, SOX4,
PITPNC1, RPL26, IGFBP3, IER3, RACK1, RPL9, RPS12, PRRX1, AGBL1, RAB2A, NBEA, MAGI2, MMP12, FAM107B, ZMIZ1, TMEM158, XAF1, DNER, PARD3, DIP2C, RPS3, RPS25, RPL23, DENND1A, LRRFIP1
